# BRD-K34808207

Organism: Homo sapiens
Source: Harmonizome dataset LINCS L1000 CMAP Chemical Perturbation Consensus Signatures
Set type: small molecule perturbation
Association: gene-small molecule associations by differential expression of gene following small molecule perturbation
Measurement: gene expression by L1000 assay

Increased expression (230):
CPVL, RPS4X, PMEL, RPS27, TBC1D1, LYPD3, RPS13, ADCY2, DCT, SRF, MOK, CTNNBIP1, PDS5B, SLC7A7, APBA2, RPS27A, GMDS, HIC2, ZNF37BP, CD14, NAXD, ZNF142, SIDT2, CREB1, OGFOD2,
WRN, ZBTB14, KYNU, KIF5C, S100A12, FAM184A, CASP9, FCN1, ALX1, SLC25A13, CHST10, HINFP, CAPN10, CLDN6, ACTR3B, ERBB4, WDR19, ZNF518A, UBXN2B, CBFA2T2, GPRC5C, SGSM3, DGKD, DIP2C, RRAGA,
TAF6, INTS3, MTMR14, USP3, KDM5B, SCAPER, SYCP2, PIK3C2G, PCSK1N, TSPAN4, PPP4R3B, MAFB, SLC37A4, TMEM127, CLSTN1, SERTAD3, SIK3, MAN1A2, RXRA, TRIP4, MEPE, RABGAP1L, KHSRP, TPCN1, BCL7A,
UBL3, SYNE1, IL17A, DNAJC11, ANKMY2, MED27, BASP1, CCPG1, FZD3, TUFM, SNCA, FZD7, NAP1L3, ERCC6L, NRTN, NPC2, FUT9, EIF3L, SLC37A1, MLANA, METTL22, LIN28A, ZNF668, ING2, H2BC21,
PLEKHM2, H3C1, MTMR12, KPTN, ROPN1B, ST3GAL5, EIF3F, ARIH2, DCLK1, LRRC47, TCF7L2, MYL1, DOP1A, JMJD1C, TREM1, GGA1, VIPAS39, DEAF1, MNX1, PRDM13, CHN2, PRKX, GTF3C1, SVIL, SAMM50,
HSP90B2P, EPHX2, TP53I11, TPD52L2, GNG7, CAPG, ARHGEF4, LINC02249, GLT8D1, CHKA, ATG4B, ADGRE1, SV2B, KLHL21, RBM47, NCOA1, POFUT2, AKAP13, KCNN2, METTL9, IRX5, CD1D, ABCC10, LYST, UNC119B,
FGFR3, ASMT, GNPDA1, CCNB1IP1, ACTN1, RALGPS1, RNASE2, NOVA1, VPS37C, UCHL1, TSPYL4, RCOR3, RASA1, IL10RA, FUCA1, ALDH4A1, ZIC3, MCOLN1, CSTA, LGALS2, RNF144A, NOTCH2, LHPP, IQGAP2, GALC,
PLBD1, ITGB5, MAPK6, CEP68, ZC4H2, PPFIBP2, CASD1, FAM117A, C1orf159, LOC155060, GCNT1, PNKP, MLPH, EIF4E2, SPHK2, DCAF8, PAIP2B, TXN2, VPS35L, HPS4, MGAT1, BRINP1, SGF29, PICALM, DGKI,
DUOX2, CSGALNACT1, ARHGEF9, AGFG1, MIOS, ZNF292, PHLPP1, HGSNAT, NELFE, CCDC88C, EML3, MTG1, RPL39, DPY19L1P1, PIK3R1, NAA60, SEMA6C, CEP162, TRPC1, TMPRSS15, GNA12, SYTL2, SCAMP5, GRWD1, HPCAL4,
PARP8, MTMR11, FRAT2, SLC12A5, HOOK2

Decreased expression (306):
MAPK13, CCL2, C7, LAMA3, FILIP1L, TBXA2R, TAAR5, DNAH2, USP14, TRH, INO80D, RARRES2, PKD1L1-AS1, CHD2, GDF10, SLC34A2, GML, PSG4, PHAF1, SFTPD, TEX13B, DENND2D, GTF2H3, SHB, IL36RN,
PGRMC1, WNT11, KLHL29, INHBC, OGFOD1, FCN3, TNFSF14, KCNK3, LAMA2, WBP4, MFAP4, ZMAT3, ZNF536, PCYOX1, ANKRD53, SH3TC2, OLAH, F2RL3, PSMD7, HTATSF1, MRPS15, SLC2A1, EBF2, SFTPA2, ADH1B,
TRIM22, SH3PXD2A, ITGA9, CAV2, PROX1, GRM4, HFE, TMEM14A, DUSP14, DCPH1, TIMM17A, FGF20, SERPINA6, MEIS1, ZBTB44, NPY6RP, F2RL2, PDE6G, ABCA8, IL36G, DDX52, CHRM5, PHC3, DRAM1, CDH11,
OR10H3, TAF2, ZBED2, DNASE1L3, SMCP, TUBA3D, ITPRID2, SLPI, TSHZ2, PCDHGB6, MYDGF, TH, SLC17A4, PREX2, CETP, FOXP3, F8, NGFR, AGER, PODNL1, ACSL5, SFTPB, SDHB, CARTPT, CCR8,
SCIN, KCNA1, GNAT2, PLAT, TCP10L, C6, POM121L2, SERPINA5, ADAM17, TNR, ZNF611, ALOXE3, SLC6A11, OPA3, CFB, SFTPC, CYP17A1, CCDC102B, STAT3, CNR2, ARTN, EFNB1, NOD2, LIMS1, PRAMEF12,
CMA1, POLR1B, ATG10, SPN, GNL3L, RAPGEF5, PGLYRP4, SERPINB13, ZNF160, MMP26, OR2C1, PRPH, SCGB2A1, TNS1, MFSD11, GPR4, LRRC36, PSMD12, CD19, AIPL1, PCBD1, GATC, MUC1, ST7L, DBH,
TNFRSF10D, C4BPA, GHR, RBPJL, CLN8, SPRY4, TMSB4Y, TBX4, SEMA3G, SRSF4, UNC5C, C1QBP, AKT1, CNIH4, FDXR, FRMD4A, OR2H1, HNRNPK, PPP1R12B, SLC17A9, FLRT3, BPNT1, ABCA3, PRRG4, HECW1,
CYP2U1, LGALS13, KCNK2, MMP10, FCN2, KCNK10, TDG, ZNF221, RET, C6orf15, FGF23, THBS1, DCHS2, KLHL28, TRIM10, BRD7, NDNF, TMEM53, ADAT1, C8B, PDCD5, SCNN1A, LAMA4, DAPP1, PLA2G3,
PDCD1LG2, CLEC1B, MATN1, EIF2B3, MRPL13, DDX3Y, RNF125, GFOD1, SLC6A3, ELOVL5, UXT, KDM5D, SLC18A1, GRM6, FETUB, RHO, MRAP, PRRG3, ITGA4, TFCP2L1, TMEM40, TCIM, TRPC6, SHBG, MBTD1,
SOCS3, CD248, DIS3, IL20RA, DDX21, WRNIP1, ZSCAN9, SLC28A1, EIF5, CFI, RBBP4, OR1E1, CXCR4, SS18, CNTFR, HOXB6, AKIRIN1, SEH1L, PDHA2, CPB1, ALPP, SNCG, DIP2A, MOXD1, XRCC2,
NOX1, PSG7, EBNA1BP2, PSMD11, KIF5A, HOXD1, FRMPD1, DCHS1, CELP, CH25H, IL37, VWA1, SNTB1, SUCLA2, SEC14L3, PECR, NRG1, CSPG4, CTR9, VPS53, ZNF665, SVEP1, SLC10A1, RAD21, C3,
OR3A2, GP2, ABCB4, EPO, HOXB7, ECH1, ANOS1, GCNT4, MTRR, ZNF44, TBC1D29P, MAP1LC3C, DOCK5, CSNK1G1, ARSJ, EPS8, GTPBP3, TUBA8, TTPAL, RRAD, KPNA2, PEX3, TMPO, ACVRL1, OTUB2,
RABGGTB, PTK7, TUB, PSG1, CSF3, PLAAT3
